Set: 6hr hydroxyzine
Species: Rattus norvegicus
Database: Enrichr library TG GATES 2020
Set type: genes differentially expressed in rat or human cells and tissues after a compound
Resource: https://toxico.nibiohn.go.jp/english/

Genes (50):
- RT1-CE5 (RT1 class I, locus CE5)
- Rcan2 (regulator of calcineurin 2)
- Reps2 (RALBP1 associated Eps domain containing 2)
- Ramac (RNA guanine-7 methyltransferase activating subunit)
- Id4 (inhibitor of DNA binding 4)
- LOC100912602
- Irf7 (interferon regulatory factor 7)
- Plaat1 (phospholipase A and acyltransferase 1)
- ALDR5
- Nfyb (nuclear transcription factor Y subunit beta)
- Plxna2 (plexin A2)
- Vav2 (vav guanine nucleotide exchange factor 2)
- RT1-CE1 (RT1 class I, locus1)
- LOC102546784
- Lrrn4 (leucine rich repeat neuronal 4)
- Cgn (cingulin)
- Mcm6 (minichromosome maintenance complex component 6)
- Alas1 (5'-aminolevulinate synthase 1)
- Lgalsl (galectin-like)
- Ncald (neurocalcin delta)
- Gadd45b (growth arrest and DNA-damage-inducible, beta)
- Cers6 (ceramide synthase 6)
- Satb2 (SATB homeobox 2)
- Srxn1 (sulfiredoxin 1)
- Acaca (acetyl-CoA carboxylase alpha)
- Pcsk9 (proprotein convertase subtilisin/kexin type 9)
- Tmem184c (transmembrane protein 184C)
- Slc3a1 (solute carrier family 3 member 1)
- Gck (glucokinase)
- Etl4 (enhancer trap locus 4)
- Acly (ATP citrate lyase)
- Por (cytochrome p450 oxidoreductase)
- Rt1-ec2 (RT1 class Ib, locus EC2)
- Fam149a (family with sequence similarity 149, member A)
- Adora1 (adenosine A1 receptor)
- Hivep1 (HIVEP zinc finger 1)
- Insig2 (insulin induced gene 2)
- Stx17 (syntaxin 17)
- Ednra (endothelin receptor type A)
- Nceh1 (neutral cholesterol ester hydrolase 1)
- Rasd2 (RASD family, member 2)
- C1galt1 (core 1 synthase, glycoprotein-N-acetylgalactosamine 3-beta-galactosyltransferase, 1)
- Psph (phosphoserine phosphatase)
- Echdc1 (ethylmalonyl-CoA decarboxylase 1)
- Topbp1 (DNA topoisomerase II binding protein 1)
- Hamp (hepcidin antimicrobial peptide)
- Fasn (fatty acid synthase)
- Pclaf (PCNA clamp associated factor)
- Tspyl4 (TSPY-like 4)
- Fabp4 (fatty acid binding protein 4)
